SA-1939945
Homo sapiens, Harmonizome dataset LINCS L1000 CMAP Chemical Perturbation Consensus Signatures

Set type: small molecule perturbation
Association: gene-small molecule associations by differential expression of gene following small molecule perturbation
Measurement: gene expression by L1000 assay

Increased expression (1):
MAP7
